Gene set: Rb1 Lung knockout GSE71924
Species: Mus musculus
Database: Enrichr library RNA-Seq Disease Gene and Drug Signatures from GEO
Study: GSE71924
Set type: genes differentially expressed between conditions of a GEO RNA-seq study
Resource: http://www.ncbi.nlm.nih.gov/geo/

Up-regulated or higher (498):
AC149090, Ace, Acer2, Actb, Actg1, Actn4, Acvrl1, Add1, Adgre5, Adgrf5, Adgrl4, Afdn, Ager, Agrn, Akr1c14, Alas1, Alcam, Aldh1a1, Aldh2, Amfr, Anapc5, Anp32b, Anxa1, Anxa2, Anxa3,
Anxa4, Anxa5, Aox3, Ap2m1, Aplp2, App, Aqp1, Aqp5, Arap3, Arf1, Arhgap29, Arhgap31, Arhgdia, Arhgef12, Arrb1, Arrdc3, Atp11a, Atp1a1, Atp1b1, Atp2a2, Atp2a3, Atp5f1b, Atp8a1, B2m, Bag1,
Baz1b, BC005537, Bcam, Bgn, Bmpr2, Bpifa1, Bsg, Btg2, C3, C4b, Ca4, Calcrl, Calm1, Calr, Calu, Camp, Canx, Cap1, Capn2, Caprin1, Cav1, Cav2, Cavin1, Cavin2, Cbx3,
Cbx5, Ccn1, Ccn2, Ccnd3, Ccni, Cd36, Cd47, Cd74, Cd81, Cd93, Cdc42, Cdc50a, Cdh1, Cdh5, Cdkn1a, Cds2, Cebpd, Cenpb, Ces1d, Cfh, Cfl1, Chia1, Chil3, Cldn18, Cldn5,
Clec14a, Clic4, Clic5, Clstn1, Cltc, Clu, Cnbp, Cnn2, Col4a1, Col4a3, Copa, Crip1, Crip2, Cryab, Csde1, Csrp1, Cst3, Ctbp1, Ctdsp2, Ctla2a, Ctnna1, Ctnnb1, Ctnnd1, Cxcl15, Cyp2b10,
Cyp2f2, Cyp4b1, Cyyr1, Nopchap1, Dag1, Dapk1, Ddb1, Ddx17, Ddx39b, Ddx3x, Ddx5, Dek, Dennd5a, Diaph1, Dnajc3, Dpep1, Dpysl2, Dstn, Dusp1, Dusp7, Dync1h1, Ece1, Eef1a1, Eef1g, Eef2,
Efemp1, Egfl7, Ehd2, Ehd4, Eif1, Eif4a1, Eif4a2, Eif4g1, Eif4g2, Eif4h, Emp2, Eng, Eno1, Epas1, Ephb4, Errfi1, Fcho2, Fermt2, Fgf1, Fgfr3, Fhl1, Fkbp1a, Fkbp4, Flna, Flt1,
Fmo1, Fmo2, Fth1, Galnt15, Galnt18, Gas6, Gata2, Gdi2, Glud1, Gm10123, Gm10182, Gm15459, Gm15500, Gm28661, Gnai2, Gnas, Gnb1, Gnb2, Gprc5a, Gsn, Gsto1, Gtf2i, H1f2, H2-Aa, H2-Ab1,
H2-Eb1, H2-K1, H2az1, H3f3a, H3f3b, H6pd, Hdac7, Hdlbp, Heg1, Herpud1, Hmgb1, Hmgb2, Hnrnpa2b1, Hnrnpa3, Hnrnpab, Hnrnpc, Hnrnpf, Hnrnpl, Hnrnpu, Hopx, Hp1bp3, Hpgd, Hsp90aa1, Hsp90ab1, Hsp90b1,
Hspa5, Hspa8, Icam1, Icam2, Igfbp2, Igfbp3, Igfbp5, Igfbp7, Igha, Il6st, Inmt, Iqgap1, Irf2bp2, Itga2b, Itga3, Itgb1, Itgb3, Itm2b, Itpkb, Ivns1abp, Jun, Jup, Kank3, Kdr, Kif5b,
Klf2, Klf4, Klf6, Klhl5, Kpnb1, Krt19, Lamb2, Lamp1, Laptm4a, Lars2, Limch1, Lmo7, Lox, Lpin2, Lrp1, Ltbp4, Ly6c1, Ly6a, Lyve1, Lyz1, Macf1, Mal2, Map4, Marcks, Mat2a,
Matr3, Mbnl1, Mcm4, Mcm6, Mef2a, Tmt1a, Mgp, Mki67, Mknk2, Morf4l1, Mprip, Msn, mt-Atp6, mt-Atp8, mt-Co1, mt-Co3, mt-Cytb, mt-Nd2, mt-Nd4, mt-Nd4l, mt-Nd5, mt-Nd6, Mtch1, Myh14, Myh9,
Myl12a, Myo1b, Myo1c, Nap1l1, Ndnf, Nedd4, Ngp, Nherf2, Niban2, Nisch, Nono, Npr1, Npr3, Nrp1, Nudc, Numa1, Oat, Oaz1, Ogn, P4hb, Pabpc1, Paics, Pakap, Pam, Pcbp1,
Pcbp2, Pcdh1, Pcna, Pdcd6ip, Pdia3, Pdia6, Pdzd2, Pea15a, Pecam1, Pfn1, Pgrmc1, Pim3, Plec, Plekhb2, Plp2, Plpp3, Pls3, Pltp, Plvap, Plxnb2, Pmp22, Podxl, Por, Ppia, Ppp1ca,
Prdx1, Prdx6, Prelp, Prkar1a, Prrc2a, Prx, Ptbp1, Ptges3, Ptma, Ptp4a2, Ptprb, Pttg1ip, Pxdc1, Qki, Rabgap1l, Rac1, Rack1, Raly, Ramp2, Ran, Rap1a, Rap1b, Rbbp4, Rbbp7, Rbm39,
Rdx, Retnla, Rgcc, Rhoa, Rin2, Rnf10, Rpl10-ps3, Rpl13, Rpl15, Rpl19, Rpl21, Rpl23a, Rpl4, Rpl7a, Rpl8, Rplp0, Rpn1, Rps2, Rps3, Rps7, Rpsa, Rsrp1, Rtn3, S100a8, S100a9,
S1pr1, Scd1, Scd2, Scgb1a1, Scnn1a, Scnn1g, Sdc1, Sdc4, Sdcbp, Sec14l1, Sec14l3, Selenbp1, Selenop, Sema3f, Serbp1, Serinc3, Serpinb6b, Serping1, Serpinh1, Sf3b2, Sftpb, Sgk1, Skp1, Slc34a2, Slc39a8,
Slc3a2, Slc43a3, Slc6a2, Slco2a1, Snrpb, Son, Sparcl1, Sptan1, Sptbn1, Sqstm1, Srrm2, Srsf1, Srsf10, Srsf2, Srsf3, Srsf5, Srsf6, Ssrp1, Stmn1, Sumo2, Tagln2, Tceal9, Hc, Tcn2, Tgm2,
Thbd, Thbs1, Timp2, Timp3, Tinagl1, Tle5, Tln1, Tm4sf1, Tmbim6, Tmcc2, Tmem59, Tmpo, Tns1, Tpm3, Tpm4, Tppp3, Tpt1, Tpt1-ps3, Tspan11, Tspan13, Tspan7, Tspan9, Tuba1a, Tuba1b, Tubb5,
Tubb4b, Txnip, Ubb, Ubc, Ubl3, Ucp2, Utrn, Vamp8, Vapa, Vcl, Vcp, Vegfa, Vim, Vwf, Wls, Wwc1, Xbp1, Xdh, Ybx1, Ywhae, Ywhah, Ywhaq, Ywhaz

Down-regulated or lower (496):
Ctsb, Glrx5, Lbp, Lrg1, Lce3e, Gm12896, Jchain, Gm15280, Tnfaip2, Mt1, Lamtor4, Serpinb12, Gp2, Ndufs2, Rpl37rt, H2-Q10, Trp53inp2, Lce3b, Pgam2, Iglc2, Me3, Slc25a4, Fblim1, Akr1b8, Eef1a2,
Pck1, Rps7-ps3, Adig, Atp1a2, Basp1, Ncf2, Anxa8, Gm12895, Grip2, Chpt1, Tsc22d3, Arg1, Lce3a, Itih4, Plod1, Myl3, G0s2, Rpl35a, Adipoq, Rtraf, Drap1, Rab32, Hp, Tmed2, Ndufb10,
Rpl27-ps3, Ly6i, Rpsa-ps10, Sftpd, Ism1, Rpl41, Ankrd40, Mgst1, Ppt1, Cd177, Pbxip1, BC002163, Lpl, Calm4, Clec4n, Rbm3, Cox6a2, Ahnak, Fabp5, Glipr2, Wfdc2, Rpl37a, Dmpk, Cirbp, Acsl1,
Asprv1, Elp6, Cotl1, Coxfa4, Rps11, Atp2a1, Mylpf, Ak1, Uqcrb, Sfn, Cd14, Cdo1, Bcl2l2, Tcim, Idh1, Fgl2, Rps9, Gm12338, Capza1, Cxcl13, Prom1, RP23-402O17, Ube2l6, Tmem38b, Vnn3,
Rsad2, Cybb, Apobec2, Cxcl17, Mpc1, Npc2, Fitm2, Ndufb9, Ggh, Ndufb7, Prxl2a, Cox6c, Ctsl, Tagln, Cd33, Cd302, Cep85, Eif4a-ps4, Trf, Taldo1, Msrb1, Eno3, Rpl35rt, Dcn, Rps13-ps1,
Hbb-bs, Pnpla2, Fech, Atp6v1g1, Vmn1r-ps128, Cox5b, Uqcr11, Isca1, Trim30d, Hadh, Tkt, Cox7c, Cnfn, Bnip3l, Retn, Crct1, Miga1, Lbh, Klhl2, Sh3bgrl3, Epb41, Atp5f1e, Ndufa5, Plin2, Lmcd1,
Mrc1, Myh8, Rbp4, Cox6b1, Atp5mg, Glrx, Actc1, Tff2, Cidea, Rplp2, Rps3a1, Lypd2, Iglc1, Pdhb, Vegfd, Sftpa1, Csrp2, Hmgn2, Tmod1, Il1r2, Itgb2, Cblb, Ncoa4, Chi3l1, Gsta4,
Pglyrp1, Hspb6, Oasl2, Steap4, Slc6a6, Sfta2, Krtdap, mt-Co2, Cox7a2l, Dbi, Sparc, Spock2, Slc36a2, Angptl7, Gm10443, RP24-160I20, Ypel5, Cyp2e1, Lce3f, Akap5, Dgat2, Pde4b, Gm2a, Etfb, Rps12,
Sln, Rpl36a-ps2, Pigt, Mkrn1, Apobr, Dmkn, Slc2a4, Stk17b, Cd68, Uba52rt, Csf3r, RP23-74O12, Tnnt3, Tcap, Gm29013, Hba-a2, Il1rn, Fam220a, Etfrf1, Btg1, Tgm3, Glul, Gm29216, Mrap, Ear1,
Rps28, Rpl26, Rpl37, Mrpl48, Lgals3bp, S100a11, Marco, Ndufa1, Uba52, Ufc1, Cops9, Bpgm, Cxcr2, Cox5a, Atp5mk, Eif3m, Uqcr10, Rpl23, Lmod2, Rps27, Rps24, Muc5b, Rps21, Clec7a, Cd44,
Rps15a, Usp2, Prdx5, mt-Nd1, Fhl3, Mmp19, Gpx1, Snx10, Saa3, Ltc4s, Ighg2b, Cox8b, Myh1, Ear6, Ccl6, Ndufa6, Cd84, Tspan4, Hebp1, Ciapin1, Ca3, Sla, Ighg2c, Axl, Ifitm1,
Cd300lf, C5ar1, Eln, Sult1a1, Lgals7, Rps27a, Atp5pb, Cd300c2, Gm12751, Eno1b, Pmvk, Actn2, Igfbp6, BC064078, Smim10l1, Pygm, Fpr1, Mt4, Clic3, Atp5me, Rpl11, Ndufv2, Lamp3, Gstz1, Gpnmb,
Cstb, Ctsd, Gpx3, Ucp1, Rps6, Rpl17, Tomm5, Ighm, Loricrin, Lyz2, Pdha1, Mb, Perp, Klhl41, Bkgd, Plac9, Ndufa8, Zbtb16, Mybpc1, Atp5mc3, Rpl13a, Abhd12, Cxcl5, Ctss,
Tpm1, Cd164, Hadhb, Dnase2a, Fxyd1, Nckap5, Trim12a, Ap4s1, Tnni2, Ndrg2, Fabp4, Gpx2, Gda, Gm12918, Lcn2, Myl1, Gm28438, Aktip, Dgat1, Tbca, Dsp, Scgb3a1, Slc26a4, Aldh3a1,
Micos13, Myoz1, Spi1, Ndufa11, Fam25a, Ada, Tmem120a, Rpl34, Fbxo31, Ramac, Psma3, Gm9843, Gstp1, Sprr2a2, Atp5f1d, Wfdc17, Sfrp2, Cyp2a5, Mmd, Bpifb1, Bcl2l1, Selplg, Plet1, Gpat4, Ldha,
Rps16, Chchd2, Ifi27l2a, Atp6v0d2, Cfb, Mybpc2, Lcp1, Cidec, Slc15a3, Ca5b, Gm10288, Ndufa2, Tbc1d20, Sftpc, Serpinb3a, Gpd1, Bnip3, Mpeg1, Pfdn5, Ppp1r14b, Abcg1, Rps16-ps2, Eef1b2, Gpcpd1, Fkbp5,
Cfd, Serpine1, Casq1, Tent5c, Uqcrh, Edn1, Snca, Gm94, Rpl24, Reg3g, Adcy3, Pigr, Slc25a39, Ndufb5, Ctsk, Mxd1, Thrsp, Napsa, Hba-a1, Zfp1009, Hbb-bt, Hcls1, Iglv1, Alas2, Tpm2,
Selenow, Slpi, Adamtsl2, Defb4, Lce3c, Sat1, Des, Dpt, Sprr3, Tsc22d1, Acta1, Clec4d, Apoe, Coq8a, Cox4i1, Tnnc2, Rps18, Procr, Gm9385, Gm21596, Gm7336, Map1lc3a, Plin1, Sbsn, Rptn,
Lgals1, Rps12-ps3, Chd9, Ckm, RP24-560O24, Pten, Ube2o, Tyrobp, S100a14, Net1, C1qb, Fcgr3, Sucla2, Mcemp1, Alad, Aldoa, Krt13, Rpl38, Plcb1, Rps14, Scand1, Srp9, Plin4, Rps6-ps4, S100a6,
Ear2, Krt4, Mfap4, Gapdh, Atp9a, Gm16867, Pld3, Apoc1, Pknox2, Il1b, Acaa1b, Ephx2, Rpl32, Krt79, Laptm5, Bst2, Tcea3, Mt2, Atp5mj, Uqcrq, Cbr2, Rpl36, Rps25
